Organism: Homo sapiens
Source: Harmonizome dataset CMAP Signatures of Differentially Expressed Genes for Small Molecules
Set type: small molecule perturbation
Association: gene-small molecule associations by differential expression of gene following small molecule perturbation
Measurement: gene expression by microarray

Increased expression (97):
KLF13, ATP9A, ZNF516, OAS1, NEAT1, CASP2, CSF1, CADM3, SCN11A, SFRP4, GPR19, LAMA4, LOX, DOK1, ACSS3, IGF1R, THSD4, GYG2, LRRFIP1, N4BP2L1, AMACR, ITGA2, SMAD1, PCDH12, ATXN7L1,
TMPRSS2, MSL3, SEMA4F, NPAS3, PLEKHG3, TRPV4, EFCAB6, TFEB, VPS50, CFLAR, CLIC5, KCNB1, WSB1, CPN2, DNAJB5, RAB36, RNFT1, MAP2K7, KMO, HSPA6, NPIPB15, NDUFA2, SLC48A1, GABARAPL1, ANKRA2,
TMEFF1, GAS7, EDN1, APOE, MAP7D3, VEZT, HLA-DPA1, KCNH2, DEPP1, KLHL24, BCAM, SYT12, MAP2K5, NNMT, CCNG2, ANKLE2, TSPAN7, PIP5K1A, ETV1, PADI3, TRMT9B, MAGI2, HECW1, SZT2, IFT70A,
FAS, OSBPL7, LRCH1, ARL14, NECTIN1, ATM, HBP1, SLC24A1, KIF1A, FGF6, FAM135A, IRF4, MED16, PRUNE2, NF1, ATN1, ZIM2, KCNJ15, KMT2A, ZIC3, NR1H4, CDKN2B

Decreased expression (98):
- AGMAT (agmatinase (putative))
- AOC2 (amine oxidase copper containing 2)
- ARPC5L (actin related protein 2/3 complex subunit 5 like)
- BATF3 (basic leucine zipper ATF-like transcription factor 3)
- BDH1 (3-hydroxybutyrate dehydrogenase 1)
- C3 (complement C3)
- CA11 (carbonic anhydrase 11 (inactive))
- CCDC85C (coiled-coil domain containing 85C)
- CD82 (CD82 molecule)
- CENPO (centromere protein O)
- CISH (cytokine inducible SH2 containing protein)
- CORO1A (coronin 1A)
- CPPED1 (calcineurin like phosphoesterase domain containing 1)
- DBNDD1 (dysbindin domain containing 1)
- DDN (dendrin)
- DDX31 (DEAD-box helicase 31)
- DENND2D (DENN domain containing 2D)
- DHRS9 (dehydrogenase/reductase 9)
- DUSP9 (dual specificity phosphatase 9)
- DYRK3 (dual specificity tyrosine phosphorylation regulated kinase 3)
- EFNA3 (ephrin A3)
- EFNB1 (ephrin B1)
- FBXL7 (F-box and leucine rich repeat protein 7)
- FBXO31 (F-box protein 31)
- FGFBP1 (fibroblast growth factor binding protein 1)
- FRMD1 (FERM domain containing 1)
- GLB1L2 (galactosidase beta 1 like 2)
- H4C3 (H4 clustered histone 3)
- HOXC13 (homeobox C13)
- HYMAI (hydatidiform mole associated and imprinted)
- IFNA14 (interferon alpha 14)
- IL17RB (interleukin 17 receptor B)
- IRF2BP1 (interferon regulatory factor 2 binding protein 1)
- ITPKA (inositol-trisphosphate 3-kinase A)
- KLK7 (kallikrein related peptidase 7)
- LAMC3 (laminin subunit gamma 3)
- LINC00597 (long independently transcribed non-coding RNA 597)
- MAP6D1 (MAP6 domain containing 1)
- MDFI (MyoD family inhibitor)
- MFGE8 (milk fat globule EGF and factor V/VIII domain containing)
- MMP2 (matrix metallopeptidase 2)
- MRM1 (mitochondrial rRNA methyltransferase 1)
- MTA2 (metastasis associated 1 family member 2)
- NCALD (neurocalcin delta)
- NFKBIB (NFKB inhibitor beta)
- NID2 (nidogen 2)
- NOL6 (nucleolar protein 6)
- NTSR1 (neurotensin receptor 1)
- NUFIP1 (nuclear FMR1 interacting protein 1)
- PACC1 (proton activated chloride channel 1)
- PACSIN3 (protein kinase C and casein kinase substrate in neurons 3)
- PAK3 (p21 (RAC1) activated kinase 3)
- PAM16 (presequence translocase associated motor 16)
- PDSS1 (decaprenyl diphosphate synthase subunit 1)
- PFKFB4 (6-phosphofructo-2-kinase/fructose-2,6-biphosphatase 4)
- PIM2 (Pim-2 proto-oncogene, serine/threonine kinase)
- PITX1 (paired like homeodomain 1)
- PLSCR2 (phospholipid scramblase 2)
- PLXNB3 (plexin B3)
- PMM2 (phosphomannomutase 2)
- POLR1B (RNA polymerase I subunit B)
- POLR1G (RNA polymerase I subunit G)
- PPAT (phosphoribosyl pyrophosphate amidotransferase)
- PPM1G (protein phosphatase, Mg2+/Mn2+ dependent 1G)
- PRELID3A (PRELI domain containing 3A)
- PTPRH (protein tyrosine phosphatase receptor type H)
- PUS1 (pseudouridine synthase 1)
- PXMP4 (peroxisomal membrane protein 4)
- RNF122 (ring finger protein 122)
- RRP9 (ribosomal RNA processing 9, U3 small nucleolar RNA binding protein)
- RRS1 (regulator of ribosome synthesis 1)
- SEMA4A (semaphorin 4A)
- SLC12A9 (solute carrier family 12 member 9)
- SLC25A21 (solute carrier family 25 member 21)
- SLC25A22 (solute carrier family 25 member 22)
- SLC25A28 (solute carrier family 25 member 28)
- SOSTDC1 (sclerostin domain containing 1)
- SPINK5 (serine peptidase inhibitor Kazal type 5)
- STRN (striatin)
- SYT17 (synaptotagmin 17)
- TCEAL2 (transcription elongation factor A like 2)
- TIMM9 (translocase of inner mitochondrial membrane 9)
- TIPIN (TIMELESS interacting protein)
- TOMM40 (translocase of outer mitochondrial membrane 40)
- TTLL12 (tubulin tyrosine ligase like 12)
- UNC119 (unc-119 lipid binding chaperone)
- URB2 (URB2 ribosome biogenesis homolog)
- VGF (VGF nerve growth factor inducible)
- WDR4 (WDR4 tRNA N7-guanosine methyltransferase non-catalytic subunit)
- WNT10B (Wnt family member 10B)
- XRCC3 (X-ray repair cross complementing 3)
- ZNF124 (zinc finger protein 124)
- ZNF222 (zinc finger protein 222)
- ZNF639 (zinc finger protein 639)
- ZNF747 (zinc finger protein 747)
- ZNF787 (zinc finger protein 787)
- ZNF816 (zinc finger protein 816)
- ZNHIT2 (zinc finger HIT-type containing 2)

Gene list: sirolimus-4445
